Organism: Homo sapiens
Source: Enrichr library LINCS L1000 Chem Pert
Set type: genes differentially expressed after treatment with a drug or compound
Resource: https://clue.io/

Up-regulated or higher (31):
LAPTM5, PLAT, ANPEP, COTL1, TFPI, LIMA1, STK38L, CXCL12, CA2, QPRT, DIRAS3, CFDP1, RNF128, GUCY1B1, RNASE6, DST, THY1, DAB2, ALOX5AP, PLS3, SELENOP, BEX3, RCN1, CD44, C1orf54,
DPYD, AIF1, SLC3A1, SERPING1, NPR3, ALCAM

Down-regulated or lower (114):
- CEACAM6 (CEA cell adhesion molecule 6)
- LDLR (low density lipoprotein receptor)
- GPRC5A (G protein-coupled receptor class C group 5 member A)
- CBR3 (carbonyl reductase 3)
- SMAD3 (SMAD family member 3)
- ADH1B (alcohol dehydrogenase 1B (class I), beta polypeptide)
- CDKN1B (cyclin dependent kinase inhibitor 1B)
- EMP1 (epithelial membrane protein 1)
- SUV39H1 (SUV39H1 histone lysine methyltransferase)
- PTGDS (prostaglandin D2 synthase)
- CEBPB (CCAAT enhancer binding protein beta)
- GNLY (granulysin)
- GZMB (granzyme B)
- NRIP1 (nuclear receptor interacting protein 1)
- UGCG (UDP-glucose ceramide glucosyltransferase)
- GZMH (granzyme H)
- DDIT4 (DNA damage inducible transcript 4)
- HMGA2 (high mobility group AT-hook 2)
- DUSP4 (dual specificity phosphatase 4)
- CYP1B1 (cytochrome P450 family 1 subfamily B member 1)
- CELF2 (CUGBP Elav-like family member 2)
- IRS2 (insulin receptor substrate 2)
- TRD (T cell receptor delta locus)
- IFNG (interferon gamma)
- KLF5 (KLF transcription factor 5)
- NFKBIA (NFKB inhibitor alpha)
- MAFF (MAF bZIP transcription factor F)
- PLK2 (polo like kinase 2)
- DUSP6 (dual specificity phosphatase 6)
- BTG2 (BTG anti-proliferation factor 2)
- DUSP5 (dual specificity phosphatase 5)
- ANXA2 (annexin A2)
- RPL37A (ribosomal protein L37a)
- KLF9 (KLF transcription factor 9)
- HES1 (hes family bHLH transcription factor 1)
- F3 (coagulation factor III, tissue factor)
- IER5 (immediate early response 5)
- ADRB2 (adrenoceptor beta 2)
- EIF4A1 (eukaryotic translation initiation factor 4A1)
- CALCA (calcitonin related polypeptide alpha)
- DLC1 (DLC1 Rho GTPase activating protein)
- SLC16A6 (solute carrier family 16 member 6)
- FASTKD5 (FASTK mitochondrial RNA regulator 5)
- EGR3 (early growth response 3)
- FAS (Fas cell surface death receptor)
- THBS1 (thrombospondin 1)
- CCNF (cyclin F)
- BHLHE40 (basic helix-loop-helix family member e40)
- KYNU (kynureninase)
- MYC (MYC proto-oncogene, bHLH transcription factor)
- RIPK4 (receptor interacting serine/threonine kinase 4)
- SCGB2A2 (secretoglobin family 2A member 2)
- ADO (2-aminoethanethiol dioxygenase)
- DICER1 (dicer 1, ribonuclease III)
- POLG2 (DNA polymerase gamma 2, accessory subunit)
- CCNE2 (cyclin E2)
- MTF2 (metal response element binding transcription factor 2)
- TGFBR3 (transforming growth factor beta receptor 3)
- SNAI2 (snail family transcriptional repressor 2)
- JUN (Jun proto-oncogene, AP-1 transcription factor subunit)
- LTF (lactotransferrin)
- SERPINB2 (serpin family B member 2)
- CD24 (CD24 molecule)
- JAG1 (jagged canonical Notch ligand 1)
- ID3 (inhibitor of DNA binding 3)
- ID1 (inhibitor of DNA binding 1)
- PIK3R1 (phosphoinositide-3-kinase regulatory subunit 1)
- OGN (osteoglycin)
- SFRP4 (secreted frizzled related protein 4)
- FZD7 (frizzled class receptor 7)
- KRT14 (keratin 14)
- DCLK1 (doublecortin like kinase 1)
- IER3 (immediate early response 3)
- L1CAM (L1 cell adhesion molecule)
- RHOB (ras homolog family member B)
- TGIF1 (TGFB induced factor homeobox 1)
- TACSTD2 (tumor associated calcium signal transducer 2)
- CSTA (cystatin A)
- AQP3 (aquaporin 3 (Gill blood group))
- TBC1D9 (TBC1 domain family member 9)
- TIPARP (TCDD inducible poly(ADP-ribose) polymerase)
- TCIM (transcriptional and immune response regulator)
- TENT5A (terminal nucleotidyltransferase 5A)
- KHDC4 (KH domain containing 4, pre-mRNA splicing factor)
- PTPRO (protein tyrosine phosphatase receptor type O)
- NKG7 (natural killer cell granule protein 7)
- MAL (mal, T cell differentiation protein (MAL blood group))
- NFIL3 (nuclear factor, interleukin 3 regulated)
- DNAJB1 (DnaJ heat shock protein family (Hsp40) member B1)
- MCL1 (MCL1 apoptosis regulator, BCL2 family member)
- ARL4C (ARF like GTPase 4C)
- GZMA (granzyme A)
- KLF2 (KLF transcription factor 2)
- SRSF7 (serine and arginine rich splicing factor 7)
- SIK1 (salt inducible kinase 1)
- TRDV3 (T cell receptor delta variable 3)
- MSMB (microseminoprotein beta)
- ZC3H12A (zinc finger CCCH-type containing 12A)
- TM4SF1 (transmembrane 4 L six family member 1)
- SERTAD2 (SERTA domain containing 2)
- FOSL1 (FOS like 1, AP-1 transcription factor subunit)
- ADM (adrenomedullin)
- GOLGA8A (golgin A8 family member A)
- TENT5C (terminal nucleotidyltransferase 5C)
- TNFAIP3 (TNF alpha induced protein 3)
- NEFH (neurofilament heavy chain)
- LUM (lumican)
- PHLDA2 (pleckstrin homology like domain family A member 2)
- SLPI (secretory leukocyte peptidase inhibitor)
- PHLDA1 (pleckstrin homology like domain family A member 1)
- WEE1 (WEE1 G2 checkpoint kinase)
- RBM15 (RNA binding motif protein 15)
- ATF3 (activating transcription factor 3)
- FN1 (fibronectin 1)

Gene set: LJP006 MDAMB231 3H-mitoxantrone-10
